# linc1601 experiment 156

Organism: Mus musculus
Source: LncRNA2Target, expression changes after lncRNA knockdown or overexpression

Genes that go up (381):
1700088E04Rik, 1810024B03Rik, 2310015A10Rik, 2310033P09Rik, 4930524J08Rik, 6230424C14Rik, A930004D18Rik, Aadac, Acvr2a, Adcy2, Adora2b, Aftph, Ahsa2, Amot, Ankrd10, Ano1, Aox1, Arhgef40, Arid5a, Armcx2, Asb4, Atoh8, Atpsckmt, Aup1, B3galnt2,
B630019K06Rik, B930036N10Rik, Batf3, BC017158, Bmp8a, Btbd17, Btbd7, C3, C4b, Cacna1g, Calhm4, Calm1, Camkk2, Cand1, Cbx2, Cbx4, Cbx8, Ccdc134, Ccdc22, Ccl2, Ccl20, Ccl7, Cdc26, Cdc37, Cdk20,
Cdk5r1, Cdkn2aip, Cdx1, Cdx2, Cebpg, Cep170, Chordc1, Clca3a1, Clca3a2, Cmtm4, Cnot2, Cobll1, Col13a1, Commd7, Creb1, Creld2, Crem, Csnk1g1, Cst6, Ctsb, Ctsh, Ctxn1, Cxcr4, Cyp2f2, D230018H15Rik,
Dach1, Dcbld2, Dctpp1, Dcun1d3, Ddi2, Ddx51, Dedd2, Dennd6b, Dlg2, Dll1, Dll3, Dlx2, Dnaja1, Dnajb11, Dph3, Dusp2, Dynll1, E2f3, Ebf3, Ece2, Ecm1, Edil3, Eef1d, Egr2, Egr4,
Eif1ad, Elof1, Emb, Emc6, Entpd7, Epha7, Etv6, Evx1, Exo1, Fam110d, Fam131b, Fam168b, Fam171a1, Fam174c, Fam219a, Fam89b, Farp2, Fbxl14, Fbxl15, Fbxo46, Fbxw8, Fkbp14, Fos, Frzb, Fut10,
Gamt, Gas6, Gfod2, Glb1l, Glipr1, Glrx5, Gm8579, Gmip, Gna11, Gng5, Gpd1l, Gpnmb, Gpr153, Gskip, H2-M10.5, Has2, Hexim1, Hipk2, Hoatz, Hspa12b, Hspa1a, Hspa1b, Hsph1, Iba57, Icmt,
Ifi207, Ift140, Ift22, Igfbp3, Il13ra1, Il17rb, Il1rn, Il33, Ing4, Irf2bp1, Irs1, Irx1, Irx2, Isyna1, Itpr2, Jag1, Jaml, Kctd1, Kif26b, Klhl18, Klhl23, Klhl6, Klhl9, Klra15, Krabd3,
Kremen2, Krt28, Lef1, Lhx1, Lig4, Lnpep, Loricrin, Lpar4, Lratd1, Lrrn3, Luc7l3, Madd, Mapda, Meis3, Mesp1, Mettl16, Mettl6, Mfap4, Mixl1, Mkks, Mns1, Mogat2, Mogs, Mrps7, Msl1,
Msx1, Msx2, Mtfp1, Mthfsd, Mtx3, Myct1, Mypop, Nat8l, Ncbp2as2, Ncoa5, Neto2, Ngf, Nkd1, Nme1, Noa1, Nop16, Nr1h3, Nr2f6, Nr3c1, Ntaq1, Ntn3, Nudt3, Nutf2, Obi1, Opa3,
Or4s2b, Or8b1d, Orc2, Ovca2, Pafah1b2, Pak3, Pamr1, Panx1, Parp8, Paxbp1, Pcdhb17, Pcp4l1, Pes1, Pex2, Pgm2l1, Pgrmc2, Phf2, Phf23, Phldb1, Pign, Pitx1, Pja1, Plscr2, Plxna2, Plxna3,
Plxnb1, Pofut1, Polq, Popdc1, Ppm1l, Ppp1r3d, Prdm6, Prdx2, Prmt2, Pros1, Prss12, Ptchd4, Ptk2, Ptpn9, Pus7l, Pygo2, Qng1, Rab30, Rab31, Rab34, Rab38, Rac3, Rasl11a, Rbm15b, Rbm4,
Rbp1, Reep3, Rep15, Rer1, Rerg, Rftn1, Rhbdd2, Rhod, Rnf150, Rnf217, Rnf227, Robo3, Rtl8c, Sall3, Sart3, Sema5a, Serpina3g, Serpina3n, Six5, Slc25a22, Slc25a3, Slc25a38, Slc25a41, Slc27a4, Slc9a6,
Slpi, Smarca1, Smim1, Snx33, Sobp, Sorcs2, Sox17, Sox19, Sox9, Sp8, Spata13, Spsb4, Srsf10, St3gal6, St8sia4, Stard3, Stk16, Stx18, Suox, Supt4b, Syvn1, Tbpl1, Tbx1, Tbx21, Tbx6,
Tdrd3, Tesk1, Tet3, Tex9, Tgm1, Thap1, Thap11, Thoc1, Tial1, Ticam1, Tlr4, Tmem150a, Tmem170, Tmem176b, Tmem208, Tmem33, Tmem39b, Trem2, Trim32, Trim44, Trim9, Trir, Trmt10a, Trp53rkb, Trpc3,
Tsc22d3, Tspan12, Tspan18, Tufm, Twist2, Txnl4a, Ube2d1, Ubfd1, Ubxn2b, Ufm1, Upp1, Urb1, Vcam1, Wdr4, Wnt2, Wnt5b, Yaf2, Zbtb40, Zbtb45, Zcchc12, Zfp108, Zfp12, Zfp189, Zfp235, Zfp251,
Zfp407, Zfp445, Zfp696, Zfp748, Zpr1, Zscan20

Genes that go down (74):
- Akap7 (A kinase anchor protein 7)
- Atf6 (activating transcription factor 6)
- Bcap29 (B cell receptor associated protein 29)
- Blvra (biliverdin reductase A)
- Cbr4 (carbonyl reductase 4)
- Cdc25b (cell division cycle 25B)
- Cdca3 (cell division cycle associated 3)
- Cdca8 (cell division cycle associated 8)
- Chd1l (chromodomain helicase DNA binding protein 1-like)
- Coq9 (coenzyme Q9)
- Dcp1b (decapping mRNA 1B)
- Dhodh (dihydroorotate dehydrogenase)
- Dmac2l (distal membrane arm assembly component 2 like)
- Dnajc21 (DnaJ heat shock protein family (Hsp40) member C21)
- Emc2 (ER membrane protein complex subunit 2)
- Esrra (estrogen related receptor, alpha)
- Etfrf1 (electron transfer flavoprotein regulatory factor 1)
- Fermt2 (fermitin family member 2)
- Gjb3 (gap junction protein, beta 3)
- Gna15 (guanine nucleotide binding protein, alpha 15)
- Gstz1 (glutathione transferase zeta 1 (maleylacetoacetate isomerase))
- Hadh (hydroxyacyl-Coenzyme A dehydrogenase)
- Hbp1 (high mobility group box transcription factor 1)
- Helb (helicase (DNA) B)
- Hmmr (hyaluronan mediated motility receptor (RHAMM))
- Igsf21 (immunoglobulin superfamily, member 21)
- Inpp5d (inositol polyphosphate-5-phosphatase D)
- Iqgap1 (IQ motif containing GTPase activating protein 1)
- Itgb3 (integrin beta 3)
- Jmjd7 (jumonji domain containing 7)
- Klf3 (Kruppel-like transcription factor 3 (basic))
- Klhdc9 (kelch domain containing 9)
- Lefty1 (left right determination factor 1)
- Lsm4 (LSM4 homolog, U6 small nuclear RNA and mRNA degradation associated)
- Map2k3 (mitogen-activated protein kinase kinase 3)
- Meak7 (MTOR associated protein, eak-7 homolog)
- Mettl5 (methyltransferase 5, N6-adenosine)
- Miip (migration and invasion inhibitory protein)
- Mis18bp1 (MIS18 binding protein 1)
- Miso1 (mitochondrial inner membrane subdomain organizer 1)
- Mmrn2 (multimerin 2)
- Mpv17l (Mpv17 transgene, kidney disease mutant-like)
- Mrps10 (mitochondrial ribosomal protein S10)
- Msl3 (MSL complex subunit 3)
- Mtif2 (mitochondrial translational initiation factor 2)
- Nipal3 (NIPA-like domain containing 3)
- Nkapd1 (NKAP domain containing 1)
- Oas1c (2'-5' oligoadenylate synthetase 1C)
- Oip5 (Opa interacting protein 5)
- Pgam2 (phosphoglycerate mutase 2)
- Pgm2 (phosphoglucomutase 2)
- Phf11a (PHD finger protein 11A)
- Pigyl (phosphatidylinositol glycan anchor biosynthesis, class Y-like)
- Psmc3ip (proteasome (prosome, macropain) 26S subunit, ATPase 3, interacting protein)
- Ranbp9 (RAN binding protein 9)
- Rnf17 (ring finger protein 17)
- Rwdd3 (RWD domain containing 3)
- Scarb1 (scavenger receptor class B, member 1)
- Sdr39u1 (short chain dehydrogenase/reductase family 39U, member 1)
- Snx10 (sorting nexin 10)
- Stat6 (signal transducer and activator of transcription 6)
- Suz12 (SUZ12 polycomb repressive complex 2 subunit)
- Tef (thyrotroph embryonic factor)
- Tex19.1 (testis expressed gene 19.1)
- Tex19.2 (testis expressed gene 19.2)
- Tpx2 (TPX2, microtubule-associated)
- Trim27 (tripartite motif-containing 27)
- Tstd3 (thiosulfate sulfurtransferase (rhodanese)-like domain containing 3)
- Tulp3 (TUB like protein 3)
- Ubr7 (ubiquitin protein ligase E3 component n-recognin 7 (putative))
- Uchl1 (ubiquitin carboxy-terminal hydrolase L1)
- Wdr31 (WD repeat domain 31)
- Wdr37 (WD repeat domain 37)
- Wwc1 (WW, C2 and coiled-coil domain containing 1)
